Set: CPC014 VCAP 6H-ct-incb-10.0
Species: Homo sapiens
Database: Enrichr library LINCS L1000 Chem Pert
Set type: genes differentially expressed after treatment with a drug or compound
Resource: https://clue.io/

Up-regulated or higher (35):
- QTGAL (queuosine-tRNA galactosyltransferase)
- ABCF1 (ATP binding cassette subfamily F member 1)
- HS3ST1 (heparan sulfate-glucosamine 3-sulfotransferase 1)
- OTOF (otoferlin)
- TNIP1 (TNFAIP3 interacting protein 1)
- BTBD3 (BTB domain containing 3)
- KAT6A (lysine acetyltransferase 6A)
- MLNR (motilin receptor)
- ITGA5 (integrin subunit alpha 5)
- ITGA6 (integrin subunit alpha 6)
- HYAL4 (hyaluronidase 4)
- ST8SIA2 (ST8 alpha-N-acetyl-neuraminide alpha-2,8-sialyltransferase 2)
- KCNK1 (potassium two pore domain channel subfamily K member 1)
- NPR2 (natriuretic peptide receptor 2)
- TAX1BP1 (Tax1 binding protein 1)
- ETV3 (ETS variant transcription factor 3)
- ATXN10 (ataxin 10)
- SESN1 (sestrin 1)
- BAHCC1 (BAH domain and coiled-coil containing 1)
- LMX1B (LIM homeobox transcription factor 1 beta)
- MFNG (MFNG O-fucosylpeptide 3-beta-N-acetylglucosaminyltransferase)
- HUWE1 (HECT, UBA and WWE domain containing E3 ubiquitin protein ligase 1)
- RTN3 (reticulon 3)
- ABAT (4-aminobutyrate aminotransferase)
- ERBIN (erbb2 interacting protein)
- XBP1 (X-box binding protein 1)
- CLN5 (CLN5 lysosomal BMP synthase)
- MBNL1 (muscleblind like splicing regulator 1)
- PRKCI (protein kinase C iota)
- PTMA (prothymosin alpha)
- AK2 (adenylate kinase 2)
- CTRB2 (chymotrypsinogen B2)
- CEP290 (centrosomal protein 290)
- PRR15L (proline rich 15 like)
- IL22RA1 (interleukin 22 receptor subunit alpha 1)

Down-regulated or lower (47):
- HDLBP (high density lipoprotein binding protein)
- SCP2 (sterol carrier protein 2)
- UFM1 (ubiquitin fold modifier 1)
- VPS28 (VPS28 subunit of ESCRT-I)
- NUP93 (nucleoporin 93)
- CHRNA4 (cholinergic receptor nicotinic alpha 4 subunit)
- TRIB1 (tribbles pseudokinase 1)
- TUBB6 (tubulin beta 6 class V)
- LARP4 (La ribonucleoprotein 4)
- MISP (mitotic spindle positioning)
- KYAT3 (kynurenine aminotransferase 3)
- BTBD7 (BTB domain containing 7)
- COASY (Coenzyme A synthase)
- CD47 (CD47 molecule)
- ATP6V1D (ATPase H+ transporting V1 subunit D)
- ACAT2 (acetyl-CoA acetyltransferase 2)
- SNHG20 (small nucleolar RNA host gene 20)
- BCLAF1 (BCL2 associated transcription factor 1)
- PIGB (phosphatidylinositol glycan anchor biosynthesis class B)
- NET1 (neuroepithelial cell transforming 1)
- ATF6 (activating transcription factor 6)
- KDELR2 (KDEL endoplasmic reticulum protein retention receptor 2)
- DHRS2 (dehydrogenase/reductase 2)
- CCDC144A (coiled-coil domain containing 144A)
- CLDN14 (claudin 14)
- GINS2 (GINS complex subunit 2)
- CD84 (CD84 molecule)
- MCM3 (minichromosome maintenance complex component 3)
- MPC2 (mitochondrial pyruvate carrier 2)
- PLS1 (plastin 1)
- PSMC6 (proteasome 26S subunit, ATPase 6)
- ATP5PD (ATP synthase peripheral stalk subunit d)
- KEAP1 (kelch like ECH associated protein 1)
- EVA1B (eva-1 homolog B)
- OSGIN1 (oxidative stress induced growth inhibitor 1)
- HHEX (hematopoietically expressed homeobox)
- IL1B (interleukin 1 beta)
- AP4E1 (adaptor related protein complex 4 subunit epsilon 1)
- CD9 (CD9 molecule)
- CAPN1 (calpain 1)
- EML3 (EMAP like 3)
- CSRP1 (cysteine and glycine rich protein 1)
- HLA-DRB6 (major histocompatibility complex, class II, DR beta 6 (pseudogene))
- STAT3 (signal transducer and activator of transcription 3)
- USP22 (ubiquitin specific peptidase 22)
- IKBKB (inhibitor of nuclear factor kappa B kinase subunit beta)
- ERG (ETS transcription factor ERG)
